# BRD-K93034159_-666_HT29_6.0_h_10.0_um

Organism: Homo sapiens
Source: Harmonizome dataset LINCS L1000 CMAP Signatures of Differentially Expressed Genes for Small Molecules
Set type: small molecule perturbation
Association: gene-small molecule associations by differential expression of gene following small molecule perturbation
Measurement: gene expression by L1000 assay

Increased expression (15):
- 1060P11.3
- ADAMTS1 (ADAM metallopeptidase with thrombospondin type 1 motif 1)
- BAG3 (BAG cochaperone 3)
- CCNE2 (cyclin E2)
- CRIP1 (cysteine rich protein 1)
- DCK (deoxycytidine kinase)
- DTL (denticleless E3 ubiquitin protein ligase adapter)
- EGR3 (early growth response 3)
- ELOVL5 (ELOVL fatty acid elongase 5)
- GCH1 (GTP cyclohydrolase 1)
- HS3ST1 (heparan sulfate-glucosamine 3-sulfotransferase 1)
- KLF4 (KLF transcription factor 4)
- SCGB2A2 (secretoglobin family 2A member 2)
- TUBB2A (tubulin beta 2A class IIa)
- ZBTB35 (zinc finger and BTB domain containing 35)

Decreased expression (43):
TNNT1, GATA6, GABRE, PLK1, HMMR, MYOF, KPNA2, ASPM, TTK, GATA2, CDC25B, RAMP1, EXT1, KIF14, CENPA, DLGAP5, GPSM2, NEK2, KIF2C, BUB1, CENPE, GLIPR1, NDC80, AURKA, KIF4A,
EIF5A, KIF20A, WT1, PSRC1, TOP2A, CENPF, CDC20, IPO13, PTTG1, TPX2, CKS1B, SLC7A8, IGFBP2, MKI67, VEGFA, RGS5, CCNB2, UBE2C
